# CPC014 PC3 6H-hy-50878-10.0

Organism: Homo sapiens
Source: Enrichr library LINCS L1000 Chem Pert
Set type: genes differentially expressed after treatment with a drug or compound
Resource: https://clue.io/

Up-regulated or higher (53):
- ABCD3 (ATP binding cassette subfamily D member 3)
- ABHD2 (abhydrolase domain containing 2, acylglycerol lipase)
- ADH5 (alcohol dehydrogenase 5 (class III), chi polypeptide)
- ADRB3 (adrenoceptor beta 3)
- ALG8 (ALG8 alpha-1,3-glucosyltransferase)
- APMAP (adipocyte plasma membrane associated protein)
- APOOL (apolipoprotein O like)
- ATP6V0A1 (ATPase H+ transporting V0 subunit a1)
- AURKA (aurora kinase A)
- BCAR3 (BCAR3 adaptor protein, NSP family member)
- BCKDK (branched chain keto acid dehydrogenase kinase)
- BCL10 (BCL10 immune signaling adaptor)
- BFSP2 (beaded filament structural protein 2)
- BHLHE40 (basic helix-loop-helix family member e40)
- BLK (BLK proto-oncogene, Src family tyrosine kinase)
- BNC2 (basonuclin zinc finger protein 2)
- BTD (biotinidase)
- CA14 (carbonic anhydrase 14)
- CAPN10 (calpain 10)
- CDC14B (cell division cycle 14B)
- CDC27 (cell division cycle 27)
- CEP97 (centrosomal protein 97)
- CMKLR1 (chemerin chemokine-like receptor 1)
- DENR (density regulated re-initiation and release factor)
- DUSP22 (dual specificity phosphatase 22)
- DYNC1LI2 (dynein cytoplasmic 1 light intermediate chain 2)
- EPHA3 (EPH receptor A3)
- FBXO9 (F-box protein 9)
- HLA-DRA (major histocompatibility complex, class II, DR alpha)
- IGHM (immunoglobulin heavy constant mu)
- KCNK5 (potassium two pore domain channel subfamily K member 5)
- KCNQ2 (potassium voltage-gated channel subfamily Q member 2)
- KLHL26 (kelch like family member 26)
- KRT84 (keratin 84)
- MFSD1 (major facilitator superfamily domain containing 1)
- MRPL24 (mitochondrial ribosomal protein L24)
- NEU2 (neuraminidase 2)
- NOSIP (nitric oxide synthase interacting protein)
- NOTCH1 (notch receptor 1)
- NPAS1 (neuronal PAS domain protein 1)
- NPRL3 (NPR3 like, GATOR1 complex subunit)
- NR0B1 (nuclear receptor subfamily 0 group B member 1)
- NR0B2 (nuclear receptor subfamily 0 group B member 2)
- OGFOD2 (2-oxoglutarate and iron dependent oxygenase domain containing 2)
- OXA1L (OXA1L mitochondrial inner membrane insertase)
- PLEKHH3 (pleckstrin homology, MyTH4 and FERM domain containing H3)
- PSIP1 (PC4 and SRSF1 interacting protein 1)
- RBKS (ribokinase)
- SMYD3 (SET and MYND domain containing 3)
- SOS2 (SOS Ras/Rho guanine nucleotide exchange factor 2)
- TM4SF1 (transmembrane 4 L six family member 1)
- TMEM230 (transmembrane protein 230)
- TSPAN3 (tetraspanin 3)

Down-regulated or lower (26):
LPGAT1, COBLL1, EED, CDKN2D, ATP2C1, API5, TRAPPC13, RAB11FIP2, ASGR1, MELK, ENSA, AKT1, CEP68, C2, CLU, CPOX, LINC01565, LINC00652, DPP6, ITCH, DOCK9, MIA2, ERG, ATN1, ITGA2B,
SPEN
